Genes Changed By 3.2 Mg/Kg PDE10A Inhibitor In Cortex Of HdhQ175 Mice GSE89505
Homo sapiens, Enrichr library HDSigDB Human 2021

Study: GSE89505
Set type: gene signatures collected for Huntington's disease research
Resource: https://www.hdinhd.org/

Genes (176):
SMIM33 FAM151A AOAH GPX2 NR0B1 PLA2G2D TIMD4 SLC6A16 KCTD19 MC2R WDR20 MYL7 HJV H2BC5 B3GNT5 ACP3 DEFB128 SLC28A1 STKLD1 RAB38 TTLL6 SERPINA3 OR2Y1 SCAND1 GUCY1A2
TMEM171 LNPEP MBOAT4 ART2BP IL1RN NOX4 PWWP4 TPSB2 TCFL5 SGCG KIF18B KLKB1 IGLV4-69 FBXO40 TPSAB1 IGLV4-3 ADGRE4P TAS1R2 TMEM217B TPTE2 IL22RA1 PRR30 CLEC4E ORC1 CIMIP2C
FRYL CREB3L3 PRSS27 SKA1 H2AC4 NTNG1 TSGA13 FAM209A GLIPR1L1 RMRP ZNF771 PHOX2A MPLKIP H2AC8 TICAM2 OTOG SPATA45 ADAMDEC1 EDA2R ABCB11 GALNTL5 TEKT3 TMPRSS11A RBX1 TMIGD1
ZNF709 RETNLB GLIPR1 MUC2 OR51E1 KCTD16 OSM HSD17B14 CXCL9 SLC3A1 LACTBL1 NKPD1 DMBX1 XKR4 SLCO1A2 FBXL7 SHBG FMO4 HGD BARHL1 MIR3074 OTOA ILDR1 SKOR1 CSTA
MUC4 CCL27 UBQLNL HMGB4 OR2A1 QRFP H2AC7 MMP8 PSMB11 COX6C LBHD2 VAX1 CFTR FAM187B OR2T1 CHST13 DEPP1 TRAV8-1 TRIM69 STX11 LORICRIN KRT90P RNF183 FAM209B BHLHE23
SPPL2C SLN CARD14 RGS1 KLRK1 ODAD2 HAO1 H2BC13 POLE2 NAGS GBX2 LRRC14B DNAAF6 FCRLB HOXD1 TPTE SLFN14 CMA1 THEMIS ZCCHC13 RIBC2 SHCBP1 IGLV4-60 PABPN1L TMEM217
TRIM31 SACK1G PINLYP MAJIN MNS1 HS3ST6 ALDH3A1 OR2A42 TCAM1P CES2 MPIG6B ESR2 NME8 DMRTA2 IFNE TRAV8-3 SPDL1 ISX TRIM63 SERPINA1 PRLHR PRG2 CFAP161 KLRC4-KLRK1 GAST
CD1D
